# BRD-K93060291_TL_HRAS24 BRD-K93060291_VCAP_24.0_h_10.0_um

Organism: Homo sapiens
Source: Harmonizome dataset LINCS L1000 CMAP Signatures of Differentially Expressed Genes for Small Molecules
Set type: small molecule perturbation
Association: gene-small molecule associations by differential expression of gene following small molecule perturbation
Measurement: gene expression by L1000 assay

Increased expression (83):
- 1060P11.3
- ABCF1 (ATP binding cassette subfamily F member 1)
- ADM (adrenomedullin)
- AKAP12 (A-kinase anchoring protein 12)
- ALDH1A1 (aldehyde dehydrogenase 1 family member A1)
- ALDH1A2 (aldehyde dehydrogenase 1 family member A2)
- BEX1 (brain expressed X-linked 1)
- CAV1 (caveolin 1)
- CD200 (CD200 molecule)
- CD38 (CD38 molecule)
- CEACAM1 (CEA cell adhesion molecule 1)
- CEACAM5 (CEA cell adhesion molecule 5)
- COXFA4L2 (cytochrome c oxidase hypoxia associated subunit FA4L2)
- CXCL13 (C-X-C motif chemokine ligand 13)
- CXCL14 (C-X-C motif chemokine ligand 14)
- CYP26A1 (cytochrome P450 family 26 subfamily A member 1)
- DARS1 (aspartyl-tRNA synthetase 1)
- DDX21 (DExD-box helicase 21)
- ENAH (ENAH actin regulator)
- ENO2 (enolase 2)
- ETV5 (ETS variant transcription factor 5)
- FABP7 (fatty acid binding protein 7)
- FGL2 (fibrinogen like 2)
- FMO2 (flavin containing dimethylaniline monoxygenase 2)
- FOXJ3 (forkhead box J3)
- GABRP (gamma-aminobutyric acid type A receptor subunit pi)
- GPX2 (glutathione peroxidase 2)
- GTPBP8 (GTP binding protein 8)
- HMOX1 (heme oxygenase 1)
- HOXB2 (homeobox B2)
- HSPA2 (heat shock protein family A (Hsp70) member 2)
- IDO1 (indoleamine 2,3-dioxygenase 1)
- ISG20 (interferon stimulated exonuclease gene 20)
- JMJD6 (jumonji domain containing 6, arginine demethylase and lysine hydroxylase)
- KCNMA1 (potassium calcium-activated channel subfamily M alpha 1)
- KIAA0753 (KIAA0753)
- KLHL21 (kelch like family member 21)
- LEFTY1 (left-right determination factor 1)
- LGR5 (leucine rich repeat containing G protein-coupled receptor 5)
- LOC100272216
- LOC100505650
- LYN (LYN proto-oncogene, Src family tyrosine kinase)
- MAPK13 (mitogen-activated protein kinase 13)
- MBOAT7 (membrane bound acylglycerophosphatidylinositol O-acyltransferase MBOAT7)
- ME1 (malic enzyme 1)
- MMP7 (matrix metallopeptidase 7)
- NEFL (neurofilament light chain)
- NFATC3 (nuclear factor of activated T cells 3)
- NPEPPS (aminopeptidase puromycin sensitive)
- NQO1 (NAD(P)H quinone dehydrogenase 1)
- PCSK1 (proprotein convertase subtilisin/kexin type 1)
- PENK (proenkephalin)
- PIK3R4 (phosphoinositide-3-kinase regulatory subunit 4)
- PIR (pirin)
- PLN (phospholamban)
- PNMA2 (PNMA family member 2)
- PRAME (PRAME nuclear receptor transcriptional regulator)
- PROM1 (prominin 1)
- PRR15L (proline rich 15 like)
- RBP1 (retinol binding protein 1)
- RGS5 (regulator of G protein signaling 5)
- RNF44 (ring finger protein 44)
- RPL39L (ribosomal protein L39 like)
- S100A8 (S100 calcium binding protein A8)
- SEL1L3 (SEL1L family member 3)
- SERPINA1 (serpin family A member 1)
- SERPINF1 (serpin family F member 1)
- SLC16A1 (solute carrier family 16 member 1)
- SNX10 (sorting nexin 10)
- SPRY2 (sprouty RTK signaling antagonist 2)
- ST6GAL1 (ST6 beta-galactoside alpha-2,6-sialyltransferase 1)
- STX3 (syntaxin 3)
- STXBP1 (syntaxin binding protein 1)
- SWAP70 (switching B cell complex subunit SWAP70)
- TFF3 (trefoil factor 3)
- TGFA (transforming growth factor alpha)
- TMCC1 (transmembrane and coiled-coil domain family 1)
- TMEM41B (transmembrane protein 41B)
- TRAF5 (TNF receptor associated factor 5)
- TXNRD1 (thioredoxin reductase 1)
- UCHL1 (ubiquitin C-terminal hydrolase L1)
- UGDH (UDP-glucose 6-dehydrogenase)
- YBX3 (Y-box binding protein 3)

Decreased expression (51):
- ADIRF (adipogenesis regulatory factor)
- ANXA3 (annexin A3)
- ARF1 (ARF GTPase 1)
- ARHGAP29 (Rho GTPase activating protein 29)
- BID (BH3 interacting domain death agonist)
- CCNA1 (cyclin A1)
- CCNE2 (cyclin E2)
- CDC42 (cell division cycle 42)
- CLC (Charcot-Leyden crystal galectin)
- CLGN (calmegin)
- CLIC5 (CLIC family member 5)
- COL11A1 (collagen type XI alpha 1 chain)
- CPA3 (carboxypeptidase A3)
- CSRP2 (cysteine and glycine rich protein 2)
- DECR1 (2,4-dienoyl-CoA reductase 1)
- ETV1 (ETS variant transcription factor 1)
- G3BP1 (G3BP stress granule assembly factor 1)
- GDI2 (GDP dissociation inhibitor 2)
- HPGD (15-hydroxyprostaglandin dehydrogenase)
- HTRA1 (HtrA serine peptidase 1)
- INHBB (inhibin subunit beta B)
- KDM3A (lysine demethylase 3A)
- LSM4 (LSM4 homolog, U6 small nuclear RNA and mRNA degradation associated)
- LUM (lumican)
- MAP7 (microtubule associated protein 7)
- MDFIC (MyoD family inhibitor domain containing)
- MT1F (metallothionein 1F)
- MT1X (metallothionein 1X)
- NID2 (nidogen 2)
- PCNA (proliferating cell nuclear antigen)
- PDGFC (platelet derived growth factor C)
- POLR2F (RNA polymerase II, I and III subunit F)
- PSD3 (pleckstrin and Sec7 domain containing 3)
- PSME1 (proteasome activator subunit 1)
- PTGDS (prostaglandin D2 synthase)
- RGS10 (regulator of G protein signaling 10)
- RIN2 (Ras and Rab interactor 2)
- SAMSN1 (SAM domain, SH3 domain and nuclear localization signals 1)
- SDC4 (syndecan 4)
- SERF2 (small EDRK-rich factor 2)
- SGCE (sarcoglycan epsilon)
- ST7 (suppression of tumorigenicity 7)
- TDO2 (tryptophan 2,3-dioxygenase)
- THBS1 (thrombospondin 1)
- THBS2 (thrombospondin 2)
- TNS3 (tensin 3)
- TSPAN12 (tetraspanin 12)
- TSPAN13 (tetraspanin 13)
- TST (thiosulfate sulfurtransferase)
- USP22 (ubiquitin specific peptidase 22)
- WASHC4 (WASH complex subunit 4)
